LJP009 PC3 24H-XMD-892-10
Homo sapiens, Enrichr library LINCS L1000 Chem Pert

Set type: genes differentially expressed after treatment with a drug or compound
Resource: https://clue.io/

Up-regulated or higher (123):
- ACKR3 (atypical chemokine receptor 3)
- ADGRG6 (adhesion G protein-coupled receptor G6)
- AKIRIN1 (akirin 1)
- ALDOC (aldolase, fructose-bisphosphate C)
- ANKRD11 (ankyrin repeat domain 11)
- AP3D1 (adaptor related protein complex 3 subunit delta 1)
- ARHGEF18 (Rho/Rac guanine nucleotide exchange factor 18)
- ASMTL (acetylserotonin O-methyltransferase like)
- ASS1 (argininosuccinate synthase 1)
- ATF3 (activating transcription factor 3)
- ATP2B1 (ATPase plasma membrane Ca2+ transporting 1)
- BAMBI (BMP and activin membrane bound inhibitor)
- BTG1 (BTG anti-proliferation factor 1)
- C14orf132 (chromosome 14 open reading frame 132)
- CACNA2D2 (calcium voltage-gated channel auxiliary subunit alpha2delta 2)
- CALM1 (calmodulin 1)
- CARMIL1 (capping protein regulator and myosin 1 linker 1)
- CARS1 (cysteinyl-tRNA synthetase 1)
- CCDC85B (coiled-coil domain containing 85B)
- CCDC92 (coiled-coil domain containing 92)
- CCND3 (cyclin D3)
- CDKN1A (cyclin dependent kinase inhibitor 1A)
- CDKN1C (cyclin dependent kinase inhibitor 1C)
- CEMIP2 (cell migration inducing hyaluronidase 2)
- CIRBP (cold inducible RNA binding protein)
- COX7A1 (cytochrome c oxidase subunit 7A1)
- CREG1 (cellular repressor of E1A stimulated genes 1)
- CSNK1E (casein kinase 1 epsilon)
- CTNNA1 (catenin alpha 1)
- DAPK1 (death associated protein kinase 1)
- DDX3Y (DEAD-box helicase 3 Y-linked)
- DLK1 (delta like non-canonical Notch ligand 1)
- DNAJC6 (DnaJ heat shock protein family (Hsp40) member C6)
- DUSP10 (dual specificity phosphatase 10)
- DUSP6 (dual specificity phosphatase 6)
- EFNB2 (ephrin B2)
- EIF4G3 (eukaryotic translation initiation factor 4 gamma 3)
- ENPP1 (ectonucleotide pyrophosphatase/phosphodiesterase 1)
- EZR (ezrin)
- FAM50A (family with sequence similarity 50 member A)
- FKBP1B (FKBP prolyl isomerase 1B)
- FTH1 (ferritin heavy chain 1)
- GADD45B (growth arrest and DNA damage inducible beta)
- GSTM3 (glutathione S-transferase mu 3)
- H1-2 (H1.2 linker histone, cluster member)
- H2AC25 (H2A clustered histone 25)
- H2AC6 (H2A clustered histone 6)
- H2AC8 (H2A clustered histone 8)
- H2BC21 (H2B clustered histone 21)
- H2BC4 (H2B clustered histone 4)
- H2BC5 (H2B clustered histone 5)
- H2BC7 (H2B clustered histone 7)
- H2BC8 (H2B clustered histone 8)
- H2BC9 (H2B clustered histone 9)
- H3C10 (H3 clustered histone 10)
- H4C8 (H4 clustered histone 8)
- HSD17B4 (hydroxysteroid 17-beta dehydrogenase 4)
- IFI27 (interferon alpha inducible protein 27)
- IFI6 (interferon alpha inducible protein 6)
- ISG15 (ISG15 ubiquitin like modifier)
- JAK1 (Janus kinase 1)
- KDSR (3-ketodihydrosphingosine reductase)
- KLF10 (KLF transcription factor 10)
- LEFTY1 (left-right determination factor 1)
- LGMN (legumain)
- MAFF (MAF bZIP transcription factor F)
- MAN2A1 (mannosidase alpha class 2A member 1)
- ME1 (malic enzyme 1)
- MMP1 (matrix metallopeptidase 1)
- MMP12 (matrix metallopeptidase 12)
- MMP3 (matrix metallopeptidase 3)
- MOAP1 (modulator of apoptosis 1)
- MT1M (metallothionein 1M)
- MYCN (MYCN proto-oncogene, bHLH transcription factor)
- MYO6 (myosin VI)
- NCAM1 (neural cell adhesion molecule 1)
- NCOA1 (nuclear receptor coactivator 1)
- NFIL3 (nuclear factor, interleukin 3 regulated)
- NR4A1 (nuclear receptor subfamily 4 group A member 1)
- NR4A2 (nuclear receptor subfamily 4 group A member 2)
- NR4A3 (nuclear receptor subfamily 4 group A member 3)
- ODC1 (ornithine decarboxylase 1)
- PCCA (propionyl-CoA carboxylase subunit alpha)
- PCDH17 (protocadherin 17)
- PCDH9 (protocadherin 9)
- PCK1 (phosphoenolpyruvate carboxykinase 1)
- PEG10 (paternally expressed 10)
- PIEZO1 (piezo type mechanosensitive ion channel component 1 (Er blood group))
- PLK2 (polo like kinase 2)
- PNKP (polynucleotide kinase 3'-phosphatase)
- POLG2 (DNA polymerase gamma 2, accessory subunit)
- PRKACB (protein kinase cAMP-activated catalytic subunit beta)
- PROM1 (prominin 1)
- PTGER4 (prostaglandin E receptor 4)
- PTP4A1 (protein tyrosine phosphatase 4A1)
- RCOR1 (REST corepressor 1)
- RGS2 (regulator of G protein signaling 2)
- RHOB (ras homolog family member B)
- RPS4Y1 (ribosomal protein S4 Y-linked 1)
- RTN3 (reticulon 3)
- SAT1 (spermidine/spermine N1-acetyltransferase 1)
- SF1 (splicing factor 1)
- SIDT2 (SID1 transmembrane family member 2)
- SIK1 (salt inducible kinase 1)
- SLC2A3 (solute carrier family 2 member 3)
- SMYD3 (SET and MYND domain containing 3)
- SPATA2L (spermatogenesis associated 2 like)
- SPTSSA (serine palmitoyltransferase small subunit A)
- SRGN (serglycin)
- STAT1 (signal transducer and activator of transcription 1)
- TAF10 (TATA-box binding protein associated factor 10)
- TENT5A (terminal nucleotidyltransferase 5A)
- TIMM22 (translocase of inner mitochondrial membrane 22)
- TNFAIP3 (TNF alpha induced protein 3)
- TOB1 (transducer of ERBB2, 1)
- TOX3 (TOX high mobility group box family member 3)
- TPST2 (tyrosylprotein sulfotransferase 2)
- TSC22D2 (TSC22 domain family member 2)
- TUFT1 (tuftelin 1)
- WASHC4 (WASH complex subunit 4)
- WWC3 (WWC family member 3)
- ZFP36 (ZFP36 zinc finger CCCH-type)
- ZNF331 (zinc finger protein 331)

Down-regulated or lower (157):
A2M ACKR1 ACSL1 AKR1C1 AKR1C2 AKR1C3 ALDH3A1 ALOX15B ANP32A ANXA1 AP2B1 ARHGDIB ASPM AZGP1 C1S CA12 CALML3 CCDC86 CCL19 CCNA2 CD59 CDC42EP3 CENPE CENPU CFH
CFI CHEK1 CILP CLC CNN3 COL1A1 COL1A2 COL4A2 COL6A1 COL6A2 CRABP2 CRYBG1 CSTA CX3CL1 CXCL14 DEFB1 DHRS3 EGFR EREG ESR1 ETV1 FABP7 FHL1 GABRP GPR171
HMGA2 HMMR HPGD HSPB1 IFI16 IGF1 IGFBP3 IGHM IGL IGLL1 IGLL3P IKBKE IL1B IL1R1 INAVA JADE2 JCHAIN KIF14 KIF23 KLHDC3 KLK10 KLK11 KRT14 KRT15 KRT19
KRT5 KYNU LEF1 LGALS3BP LMNB1 LOC100505650 LOXL1 LTF MAL MAPK13 MAPKAPK3 MCM10 MCM2 MLLT11 MMP7 MPZL2 MUC16 MYOF NDC80 NEK2 NES NIBAN1 NKX3-1 NME4 NPEPL1
NR1H2 NRIP1 NRP1 NUCKS1 PCLAF PCNA PCOLCE PEA15 PIP PLPP2 POLE2 POSTN PPP1CB PRG2 PRKCH PSMB8 RAD23B RAI14 RCC1 RFC2 RGS5 RNASE2 RPL38 RPS11 S100A12
S100A2 S100A4 SERPINB2 SFRP1 SLC27A2 SLURP1 SNRPB SORBS3 SPARC SPC25 SRD5A1 STMN1 TACSTD2 TAGLN2 TF TFPI2 TGFBI TM4SF1 TM9SF3 TNFAIP6 TOP2A TPBG TSKU TYMS VCAN
VEGFA VTCN1 WFDC2 WNT5A XIST YWHAE ZNF43
